Organism: Homo sapiens
Source: Harmonizome dataset LINCS L1000 CMAP Chemical Perturbation Consensus Signatures
Set type: small molecule perturbation
Association: gene-small molecule associations by differential expression of gene following small molecule perturbation
Measurement: gene expression by L1000 assay

Increased expression (20):
SUV39H1, CEP57, CCNA2, TM9SF2, TANC2, DLAT, LPIN2, ESRP2, EPB41L4B, UBE4A, CLDN10, ELAVL1, YES1, CORT, LRRC40, SC5D, TESPA1, PSMG2, WFDC8, ZBED2

Decreased expression (10):
- SRC (SRC proto-oncogene, non-receptor tyrosine kinase)
- LIPF (lipase F, gastric type)
- GKN1 (gastrokine 1)
- MTMR11 (myotubularin related protein 11)
- CHGB (chromogranin B)
- SLC15A3 (solute carrier family 15 member 3)
- TINAGL1 (tubulointerstitial nephritis antigen like 1)
- CD2BP2 (CD2 cytoplasmic tail binding protein 2)
- IGSF6 (immunoglobulin superfamily member 6)
- RHOBTB1 (Rho related BTB domain containing 1)

Set: BRD-K64100337
